asthma DOID-2841 human GSE31773 sample 714
Homo sapiens, Enrichr library Disease Perturbations from GEO

Study: GSE31773
Set type: genes differentially expressed in disease samples or models against controls
Resource: http://www.ncbi.nlm.nih.gov/geo/

Up-regulated or higher (272):
LMNB1 LOC100505656 MICU3 SLC14A1 SLC7A5P2 C2orf76 LOC100134822 HS2ST1 GLCE LOC100507619 PRMT3 NRBP2 KLHL15 GUSBP3 LOC100507307 SLC22A5 AGO3 RNF214 GPR155 ZNF785 GCLM SLAIN1 ZNF195 NNT-AS1 CHN1
CHST7 TXK UGCG SCGB3A1 TMEM181 ADAM1A TMC6 DCPH1 ZNF37BP CYB5D1 CYSTM1 NIPSNAP3A LINC00852 MANSC1 AZU1 LEMD2 COCH RGPD5 LOC100131541 LOC100506870 SIGLEC5 CLEC5A LOC100289058 TRIM73 ARHGAP12
AKIRIN1 NINJ2 ANKRD20A9P SLC38A6 LXN LOC100287529 HMGN5 CHAC2 MCC ABCG1 DKFZP586B0319 PTER MIR570HG CDA LOC100288693 LOC100507237 MPO CFAP36 SLC25A43 KRT1 LINC00260 MCEMP1 LTF JPX PRTN3
LOC100507486 HP S100P IL18 ARID2 ADCY10P1 PDXDC2P MIR155HG LOC100506162 BTBD18 STAM BMPR1A HEATR9 MMP9 LRP11 CCL3 LOC100506245 PSMG1 PRAME DOCK10 RETN CAMP RPS10P7 LOC145474 NPIPB3
DEFA3 BBS7 ANKRD36B PLP2 NKAP MSS51 RAB39B ZNF652 NMT2 ANXA3 LINC01002 ACAD8 CYP4F3 LOC100509683 DPY19L2P2 SS18L1 SLPI LCN2 KDM5C S100B PMS2P9 HEATR5A TMEM68 DHTKD1 CEP72
FAM177A1 FASTKD1 AFAP1L2 LY6G5B DEFA4 TCN1 LOC100506395 ZNF280C S100A8 S100A9 MGC12488 ZNF431 FBLN5 VCAM1 POLR2J2 CEACAM8 ORM2 CEP135 ZC3H12D LOC285835 LHX4-AS1 LOC729162 FHIT C3orf62 POLR2J3
TMEM200B ST8SIA1 CCDC77 LOC100507153 CEACAM6 ZFP57 MGAM CCDC91 RCAN2 PARP15 STEAP2 ALAS1 BPI CTRL LINC00324 TAF5 ARL17B ITM2A OLR1 LRRC57 COG5 EOGT LOC286272 KANSL1-AS1 POP1
QPCT PIP4P2 LOC389895 APPL2 ELOA-AS1 TAFA1 ELANE STAG3L1 LOC100190986 LINC00294 CTSG GPX7 TSIX ORM1 TUT4 LOC100510093 LOC100272216 ZNF700 MACF1 CEMIP2 LOC100507039 ANKRD36 DISC1 GMNN TRAT1
LACTB2 CRISP3 N4BP2L2-IT2 LITATS1 LOC100127972 TMEM170B EZH2 PGLYRP1 BTBD3 KRABD4 GGH CTAGE9 PLGLB1 RAVER1 FOLR3 AP3M2 RNASE3 LNPK SFXN3 PELI1 PUDP EP300 OR7D2 SMAGP NBPF9
ABCD2 CHI3L1 SSBP3-AS1 SMG1P5 CCNJ LOC646626 TOB1 MMP8 PRR34-AS1 CD24 CPNE2 S100A12 HPR SLC36A4 SUSD4 MS4A3 LINC00342 FTX SWINGN KBTBD6 KIR2DS2 NAIP ZNF383 ZDHHC11 GCA
ZNF831 NQO2 LOC100510224 DPY19L2 EIF5A2 ACVR2A FAR2 DSEL XIST NDUFV2-AS1 OLFM4 METTL4 PTX3 CMTM8 SPAG1 ANKRD36C SNHG3 FLJ12120 PUS7 ASCC2 LOC338620 PLGLA

Down-regulated or lower (328):
ABLIM3, ACRBP, ACTL6B, ACTL9, ACTN3, ADGRG1, ADRA2C, ADRB2, AKAP19, AKR1C3, ALDH2, ALPP, ANGPTL4, APOC3, ARHGDIG, ARHGEF16, ARL5C, ARPC1A, ARRDC3, ARTN, ATP6V0D1, AVPR2, B4GALNT4, BARX2, BEND2,
BIRC7, C19orf33, CA2, CARMIL3, CAVIN2, CBR1, CCNT2-AS1, CD14, CD151, CD160, CD180, CD19, CD1D, CDK18, CDK2AP1, CDKN1C, CDR1, CDY2A, CEMP1, CHST2, CLDN9, CLEC10A, CLEC3B, CLU, COX6A1P2,
CPVL, CRYBB1, CRYGC, CSAG3, CSF1R, CT47A7, CTSS, CTSZ, CX3CR1, CXXC5, CYAT1, CYP46A1, CYP4F8, DDIT4, DDX3Y, DMBT1, DNAJB8, DPP3, DSPP, DUX5, EEF1A2, EIF1AY, ENTREP1, EVPL, F13A1,
FADS3, FAM186B, FAM27C, FAM27E3, FAM43B, FBLL1, FCER1G, FCGBP, FCGR3A, FCGR3B, FGF8, FGFBP2, FGL2, FLJ23865, FLJ45482, FOXO6, FTH1P5, FUT2BP, G0S2, GALNT9, GATD1-DT, GCC1, GGTLC2, GNA14-AS1, GNG11,
GNLY, GOLGA8IP, GOT1, GP1BB, GPAT2, GPER1, GPR37L1, GZMA, GZMB, GZMH, H2AC14, H2AC18, H2AC19, H2AC6, H2BC12, H2BC21, H3C10, HAMP, HBA1, HBB, HBG2, HBQ1, HCK, HES4, HES7,
HEXIM2, HGC6.3, HLA-DMB, HLA-DPA1, HLA-DQA1, HLA-DRA, HLA-DRB1, HLA-DRB3, HLA-DRB5, HMOX1, HOXA6, HSFX2, HSPA6, HSPB9, HTR3C, IDH1-AS1, IER5, IFI30, IFNL1, IGF2-AS, IGHG2, IGKV1OR2-108, IGKV3D-15, IGLV2-23, IGSF6,
IL18RAP, INSRR, IRF8, ISLR2, IZUMO2, JCHAIN, JSRP1, KCTD12, KDM5D, KHDC1L, KHDRBS3, KLF4, KLRB1, KLRC1, KLRF1, LAMA5-AS1, LGALS1, LGALS2, LILRA3, LILRA4, LILRA6, LINC00205, LINC00589, LINC01121, LINC01563,
LINC02870, LMNTD2, LOC100133583, LOC100233156, LOC100287081, LOC100287098, LOC100288221, LOC100289361, LOC100290278, LOC100293559, LOC100506553, LOC100507375, LOC101927257, LOC101928525, LOC145694, LOC200772, LOC283387, LOC284837, LOC285191, LOC340357, LOC388780, LOC389332, LOC441179, LOC729810, LRRC25,
LRRN3, LRTM2, LST1, LYN, MAFB, MAP3K7CL, MFAP4, MMD, MMP17, MPEG1, MS4A6A, MS4A7, MT-ND6, MYH13, MZB1, NAPSB, NAT8B, NAV2-IT1, NBAT1, NMRK2, NMUR1, NOG, NPPB, NRGN, NUPR1,
ODAD1, OTX1, OXNAD1, PAGE4, PAPLN, PDGFD, PDZK1IP1, PEBP4, PF4, PGRMC1, PILRA, PLA2G2E, PLIN4, PP14571, PPBP, PPP1R14A, PPP1R26, PPP3CA-DT, PRB3, PRDM12, PRKAR2B, PRM1, PRR19, PSPN, PTGS1,
PVALB, PXN-AS1, RAB17, RAC3, RADIL, RBP5, RGS18, RGS2, RHOV, RPS26, RPS4Y1, RPS6KA2-AS1, RTN1, RTP5, SACK1C, SARS2, SAT1, SCRN1, SELENBP1, SEPTIN5, SERPINA1, SHTN1, SIGLEC10, SKAP2, SLC13A5,
SLC52A1, SLC7A7, SMIM1, SMTNL1, SNCG, SNN, SPANXA1, SPATC1L, SPON2, SRRM5, SSC5D, ST3GAL5, SYP, TAC4, TARP, TBC1D9, TEKT4P2, TEKTL1, TGFBI, TMED1, TMEM176B, TMEM178B, TMEM38A, TMEM40, TMPRSS4,
TNFSF13B, TP53INP2, TPO, TRBV27, TRDV3, TREH, TRPM2-AS, TRPM5, TSPAN33, TUBB1, TUBB6, TUBB7P, TXLNGY, TYMSOS, TYROBP, UPK3A, USHBP1, USP32P2, USP9Y, VCAN, VENTX, VMO1, WARS1, WWC2-AS2, YBX1P2,
ZNF185, ZNF295-AS1, ZNF808
